Organism: Homo sapiens
Source: Enrichr library LINCS L1000 Chem Pert
Set type: genes differentially expressed after treatment with a drug or compound
Resource: https://clue.io/

Up-regulated or higher (42):
GATM, NCOA2, CXCL12, GAS1, COL15A1, MARCKS, PDZK1IP1, PDGFD, AKR1C3, LHFPL6, ERBB3, TFF1, FGB, CRISP3, IGFBP5, GALNT14, PLPP1, AKR1B10, FGG, CSTA, GSTA1, ALDOB, CEACAM5, UGT2B28, GLDC,
S100A7, NOTCH3, SLC27A2, SLC7A1, RNASE4, CALML3, HSD17B11, C1S, SULT1C2, CAMK2N1, IGFBP2, TRIB2, RBM3, VDAC1, NCK2, LOC100505650, SLC67A1

Down-regulated or lower (48):
AK1 ANOS1 ANXA3 ATP1B3 BMP2 BTG3 C1orf116 CCND2 CD55 CYP4B1 EFNB2 EIF5A FOSL1 FOXD1 FXYD5 GADD45B GPRC5A H2BC8 HACD3 HBEGF HSP90B1 ID1 IGL LTF MECOM
MLF1 MT1E NEBL NMU NRIP1 OLFM4 PDGFC PGC PHLDA1 PLAUR PLK2 PRKCH PSD3 PTHLH SCG5 SCGB1A1 SFTPC SHB TMEM158 TNNC1 TUBA4A WDR7 ZBED2

Gene set: LJP007 HEPG2 24H-NVP-TAE226-0.12
